Gene list: Lapatinib ditosylate_HS-578T
Species: Homo sapiens
Database: Harmonizome dataset Tahoe Therapeutics Tahoe 100M Perturbation Atlas
Description: Lapatinib ditosylate perturbation in HS-578T cell line (Tahoe Therapeutics)
Set type: drug perturbation
Association: gene-drug perturbation associations by differential expression of gene following drug perturbation
Measurement: gene expression by RNA-seq

Increased expression (100):
- CDH13 (cadherin 13)
- EXT1 (exostosin glycosyltransferase 1)
- NKAIN3 (sodium/potassium transporting ATPase interacting 3)
- COL6A3 (collagen type VI alpha 3 chain)
- SPOCK1 (SPARC (osteonectin), cwcv and kazal like domains proteoglycan 1)
- HIVEP2 (HIVEP zinc finger 2)
- FNDC3B (fibronectin type III domain containing 3B)
- ZSWIM6 (zinc finger SWIM-type containing 6)
- PLOD2 (procollagen-lysine,2-oxoglutarate 5-dioxygenase 2)
- TGFBI (transforming growth factor beta induced)
- COL5A1 (collagen type V alpha 1 chain)
- NALF1 (NALCN channel auxiliary factor 1)
- SLC39A14 (solute carrier family 39 member 14)
- GAPDH (glyceraldehyde-3-phosphate dehydrogenase)
- STC1 (stanniocalcin 1)
- CD44 (CD44 molecule (IN blood group))
- ASPH (aspartate beta-hydroxylase)
- EFNA5 (ephrin A5)
- FTH1 (ferritin heavy chain 1)
- ITGA2 (integrin subunit alpha 2)
- TPT1 (tumor protein, translationally-controlled 1)
- HLA-B (major histocompatibility complex, class I, B)
- SQSTM1 (sequestosome 1)
- GFPT2 (glutamine--fructose-6-phosphate transaminase 2)
- RPS8 (ribosomal protein S8)
- RND3 (Rho family GTPase 3)
- SLC5A3 (solute carrier family 5 member 3)
- ST3GAL1 (ST3 beta-galactoside alpha-2,3-sialyltransferase 1)
- RPL26 (ribosomal protein L26)
- GBE1 (1,4-alpha-glucan branching enzyme 1)
- EGFR (epidermal growth factor receptor)
- HSPA8 (heat shock protein family A (Hsp70) member 8)
- GLIS3 (GLIS family zinc finger 3)
- LAMC1 (laminin subunit gamma 1)
- ATXN1 (ataxin 1)
- GOLGB1 (golgin B1)
- PLEC (plectin)
- SERPINE1 (serpin family E member 1)
- NAV2 (neuron navigator 2)
- RPS12 (ribosomal protein S12)
- VEGFA (vascular endothelial growth factor A)
- GANAB (glucosidase II alpha subunit)
- KCNMA1 (potassium calcium-activated channel subfamily M alpha 1)
- FAM107B (family with sequence similarity 107 member B)
- RPL35A (ribosomal protein L35a)
- JARID2 (jumonji and AT-rich interaction domain containing 2)
- RPL13A (ribosomal protein L13a)
- RPL37A (ribosomal protein L37a)
- BACE2 (beta-secretase 2)
- RPS3 (ribosomal protein S3)
- CFB (complement factor B)
- MAGI2 (membrane associated guanylate kinase, WW and PDZ domain containing 2)
- RALY (RALY heterogeneous nuclear ribonucleoprotein)
- WWTR1 (WW domain containing transcription regulator 1)
- RUNX1 (RUNX family transcription factor 1)
- PTPRM (protein tyrosine phosphatase receptor type M)
- COL3A1 (collagen type III alpha 1 chain)
- SLC22A23 (solute carrier family 22 member 23)
- RPL23 (ribosomal protein L23)
- PPP3CC (protein phosphatase 3 catalytic subunit gamma)
- NAV1 (neuron navigator 1)
- MICAL2 (microtubule associated monooxygenase, calponin and LIM domain containing 2)
- INTS6 (integrator complex subunit 6)
- PTPRG (protein tyrosine phosphatase receptor type G)
- PPP1R15A (protein phosphatase 1 regulatory subunit 15A)
- RABGEF1 (RAB guanine nucleotide exchange factor 1)
- LOXL2 (lysyl oxidase like 2)
- IGFBP3 (insulin like growth factor binding protein 3)
- TRPS1 (transcriptional repressor GATA binding 1)
- FMNL2 (formin like 2)
- RPS2 (ribosomal protein S2)
- AGAP1 (ArfGAP with GTPase domain, ankyrin repeat and PH domain 1)
- SHB (SH2 domain containing adaptor protein B)
- APP (amyloid beta precursor protein)
- NHS (NHS actin remodeling regulator)
- MYH9 (myosin heavy chain 9)
- CDK13 (cyclin dependent kinase 13)
- TMEM158 (transmembrane protein 158)
- P4HB (prolyl 4-hydroxylase subunit beta)
- MT2A (metallothionein 2A)
- SETBP1 (SET binding protein 1)
- LHFPL2 (LHFPL tetraspan subfamily member 2)
- MMP3 (matrix metallopeptidase 3)
- GNB1 (G protein subunit beta 1)
- ZMIZ1 (zinc finger MIZ-type containing 1)
- RPL5 (ribosomal protein L5)
- LPP (LIM domain containing preferred translocation partner in lipoma)
- SIPA1L1 (signal induced proliferation associated 1 like 1)
- NEK10 (NIMA related kinase 10)
- ARHGAP22 (Rho GTPase activating protein 22)
- PALM2AKAP2 (PALM2 and AKAP2 fusion)
- SLC6A6 (solute carrier family 6 member 6)
- SPSB1 (splA/ryanodine receptor domain and SOCS box containing 1)
- BTBD9 (BTB domain containing 9)
- CXCL8 (C-X-C motif chemokine ligand 8)
- EEF1A1 (eukaryotic translation elongation factor 1 alpha 1)
- FBXL7 (F-box and leucine rich repeat protein 7)
- TLE4 (TLE family member 4, transcriptional corepressor)
- SOD2 (superoxide dismutase 2)
- DPYSL2 (dihydropyrimidinase like 2)

Decreased expression (100):
VIM, SPARC, TIMP3, COL1A1, COL1A2, FN1, PTMA, HSP90B1, TMSB10, ATP13A3, PABPC1, TPM4, MARCKS, HSPA5, YWHAZ, FTL, MAP1B, PKM, LMAN1, SEPTIN7, GOLGA4, UBR5, WASF2, TFPI, UBC,
CALM1, PSD3, TOP2A, SETD5, LOX, SPAG9, P4HA1, KMT2E, CALD1, TRAM1, DPYSL3, USP3, F3, ITGB1, SBF2, WSB1, VCAN, NPEPPS, AXL, DSTN, PDIA3, SKIC3, TMSB4X, ALCAM, GARS1,
ARHGAP29, ADAM9, RICTOR, BBX, ELL2, NUCKS1, CAV1, TAX1BP1, S100A6, EDIL3, KMT2C, CAVIN1, RNF145, KCTD9, OGA, UBA6, ITGA5, ADAMTS6, QKI, RBM39, DLG1, HSP90AB1, IER3, TPM2, CYB5R3,
RBPJ, RPS6, BIRC6, GNAS, B2M, ACBD3, ERO1A, SQLE, TAGLN2, HIP1, KPNB1, NFIX, RAD21, PDIA6, PJA2, ZNF292, TNIP1, RLF, EPS8, RIOK3, KHDRBS1, FXR1, COPA, ADAM17, P4HA2
